CELF4
Homo sapiens, Harmonizome dataset CM4AI KOLF21J CRISPRi Gene Perturbation Atlas

CUGBP, Elav-like family member 4. Members of the CELF/BRUNOL protein family contain two N-terminal RNA recognition motif (RRM) domains, one C-terminal RRM domain, and a divergent segment of 160-230 aa between the second and third RRM domains. Members of this protein family regulate pre-mRNA alternative splicing and may also be involved in mRNA editing, and translation. Multiple transcript variants encoding different isoforms have been found for this gene. [provided by RefSeq, Jul 2008] (NCBI Entrez Gene Database, 56853)

Set type: gene perturbation
Association: gene-gene perturbation associations by differential expression of gene A following perturbation of gene B
Measurement: gene expression by RNA-seq

Increased expression (237):
OR10AD1, FAM180A, ZNF491, SLC26A4, ZNF208, SERPINA11, RAI2, SPAM1, OR52A5, CELF6, CYP2A13, PROKR2, CARD18, SOX21, FRMD7, FAM3D, RAET1G, ARHGDIB, MS4A6E, RNF17, CD5, MYBPHL, SLC6A2, CX3CL1, TXNDC8,
UPB1, MS4A15, DPPA3, S100A1, SETSIP, ATOH8, GRIN2C, RPEL1, HES2, CFAP54, DDX53, HCST, PTGER4, RRAD, CORT, UCP3, KCNJ9, ASB12, RSPO1, MYOM2, ARSF, UBE2U, AVPR2, PCDHGA12, CAPN14,
H4C12, ALX3, VN1R1, TRPC7, RHCG, SPRR2E, PDF, APOBEC3G, ABCC12, TMPRSS4, TMPRSS3, ST6GALNAC1, PTH1R, H3C3, LY6L, UBE2L5, MEIOSIN, TAFA3, PLPP4, G6PC1, EPOP, H1-6, DEFB108B, TTR, PCP4L1,
TBX10, LIPT2-AS1, LIX1, ZSWIM2, OR7C1, TRIM61, VIT, LTBP3, PTPRQ, PRB3, KLHL33, TMEM235, IL6, UBE2QL1, NDP, MS4A5, HNF1B, SAMD15, SAA4, TACR2, OVOL1, PRR18, MIP, NKX2-4, VAX2,
CCL17, WFDC6, ADAM2, TRADD, CBX4, COX6A2, HCLS1, NEDD1, DHH, CTAGE9, THTPA, EFCAB9, LRCOL1, NPPA, ITGBL1, ABCG8, EDN3, C18orf63, LCNL1, CST1, EFCAB8, HRCT1, LRRK2, C8orf89, NOTCH4,
ABLIM3, C11orf42, PLA2G2C, CLEC18B, SYT2, GOLGA8R, GOLGA8S, GALNTL5, LDLRAD1, MOBP, LRRC25, IGF2, CFAP47, HK3, NTN5, PENK, PRTN3, FRYL, LYPD5, CSDC2, GFI1B, IL10RA, DCST2, ABCA10, NLRP7,
POPDC2, LAMP5, AOC1, USP26, TSKS, PGM5, SLCO1C1, CLCNKB, PM20D1, FCN3, CYBB, ECE2, ST8SIA4, MORC1, RBP4, SLC34A3, CD22, MRGPRX2, GNG8, KRT17, BMP2K, SSH3, NUP85, DYNLT5, TTBK2,
EPB41L1, CNNM3, ZNF543, ZC3H7B, CPVL, FBLN2, TWNK, SPATA18, PALM, CYP4V2, PRXL2B, INPP1, DAPK1, NDUFAF5, MMACHC, CHAMP1, CARD6, DNAJB7, DSCAML1, CHST8, SGCZ, NCKAP5L, IRS1, AGBL3, STX10,
SCARA3, PTPN14, RAPGEFL1, RING1, BAG6, RTKN, GORASP2, NUDT8, ZDHHC14, ZFAND3, SH3BP2, TIAM2, PTS, NEMP2, TLE1, GALNT7, GSS, PGGHG, MGAT4C, CCNT1, NUP98, C4orf33, AP2B1, ZNF525, DNM1L,
DICER1, FLCN, ATP6V1E1, ARF6, SYVN1, COLEC12, MTSS1, TNNI3K, PODXL2, SUPT16H, ARL5A, WDR18

Decreased expression (108):
- YY2 (YY2 transcription factor)
- ARHGEF25 (Rho guanine nucleotide exchange factor 25)
- DHRS2 (dehydrogenase/reductase 2)
- AGER (advanced glycosylation end-product specific receptor)
- PYGO1 (pygopus family PHD finger 1)
- CLPSL1 (colipase like 1)
- ZNF524 (zinc finger protein 524)
- TIMP4 (TIMP metallopeptidase inhibitor 4)
- PLPP1 (phospholipid phosphatase 1)
- NBDY (negative regulator of P-body association)
- SPDL1 (spindle apparatus coiled-coil protein 1)
- SPN (sialophorin)
- FAM161B (FAM161 centrosomal protein B)
- FLT4 (fms related receptor tyrosine kinase 4)
- NFE2 (nuclear factor, erythroid 2)
- IFITM10 (interferon induced transmembrane protein 10)
- WBP2NL (WBP2 N-terminal like)
- C17orf100 (chromosome 17 open reading frame 100)
- REEP1 (receptor accessory protein 1)
- SLC8A3 (solute carrier family 8 member A3)
- LINC02798 (long independently transcribed non-coding RNA 2798)
- PRSS36 (serine protease 36)
- TEKTIP1 (tektin bundle interacting protein 1)
- LOC112694756 (uncharaterized LOC112694756)
- GIPR (gastric inhibitory polypeptide receptor)
- ABHD15 (abhydrolase domain containing 15)
- SCN7A (sodium voltage-gated channel alpha subunit 7)
- SCIMP (SLP adaptor and CSK interacting membrane protein)
- ZNF578 (zinc finger protein 578)
- CES3 (carboxylesterase 3)
- FOXL2 (forkhead box L2)
- SERPINE3 (serpin family E member 3)
- C19orf38 (chromosome 19 open reading frame 38)
- BRINP3 (BMP/retinoic acid inducible neural specific 3)
- ADAMTSL2 (ADAMTS like 2)
- SUN2 (Sad1 and UNC84 domain containing 2)
- TDRD10 (tudor domain containing 10)
- IGF1 (insulin like growth factor 1)
- ZFP92 (ZFP92 zinc finger protein)
- DLEC1 (DLEC1 cilia and flagella associated protein)
- GPR149 (G protein-coupled receptor 149)
- OAZ3 (ornithine decarboxylase antizyme 3)
- CNR1 (cannabinoid receptor 1)
- MLIP (muscular LMNA interacting protein)
- SIAH3 (siah E3 ubiquitin protein ligase family member 3)
- NAT2 (N-acetyltransferase 2)
- ZGLP1 (zinc finger GATA like protein 1)
- BEAN1 (brain expressed associated with NEDD4 1)
- BTNL8 (butyrophilin like 8)
- DCAF12L1 (DDB1 and CUL4 associated factor 12 like 1)
- RNF112 (ring finger protein 112)
- C3 (complement C3)
- SNX22 (sorting nexin 22)
- GAL3ST4 (galactose-3-O-sulfotransferase 4)
- TNFRSF25 (TNF receptor superfamily member 25)
- CFAP96 (cilia and flagella associated protein 96)
- SERTAD4 (SERTA domain containing 4)
- SLC12A8 (solute carrier family 12 member 8)
- SLC60A1 (solute carrier family 60 member 1)
- ATG101 (autophagy related 101)
- RUBCNL (rubicon like autophagy enhancer)
- HOGA1 (4-hydroxy-2-oxoglutarate aldolase 1)
- HTR1A (5-hydroxytryptamine receptor 1A)
- MCAM (melanoma cell adhesion molecule)
- EML1 (EMAP like 1)
- KLHDC2 (kelch domain containing 2)
- AKAP19 (A-kinase anchoring protein 19)
- POMP (proteasome maturation protein)
- SCARB2 (scavenger receptor class B member 2)
- BANK1 (B cell scaffold protein with ankyrin repeats 1)
- ZNF589 (zinc finger protein 589)
- SLC4A11 (solute carrier family 4 member 11)
- TLCD4 (TLC domain containing 4)
- ZNF292 (zinc finger protein 292)
- GADD45B (growth arrest and DNA damage inducible beta)
- GOSR2 (golgi SNAP receptor complex member 2)
- GALNT11 (polypeptide N-acetylgalactosaminyltransferase 11)
- DHRS1 (dehydrogenase/reductase 1)
- CXADR (CXADR cell adhesion molecule)
- APPL2 (adaptor protein, phosphotyrosine interacting with PH domain and leucine zipper 2)
- SHLD3 (shieldin complex subunit 3)
- INSR (insulin receptor)
- TPST1 (tyrosylprotein sulfotransferase 1)
- RGMB (repulsive guidance molecule BMP co-receptor b)
- SLC25A20 (solute carrier family 25 member 20)
- PHF5A (PHD finger protein 5A)
- TSPYL1 (TSPY like 1)
- DDRGK1 (DDRGK domain containing 1)
- IRF4 (interferon regulatory factor 4)
- NFKBIE (NFKB inhibitor epsilon)
- SLC49A3 (solute carrier family 49 member 3)
- ZNF287 (zinc finger protein 287)
- MPC1 (mitochondrial pyruvate carrier 1)
- POLR2J (RNA polymerase II subunit J)
- POM121 (POM121 transmembrane nucleoporin)
- NADK2 (NAD kinase 2, mitochondrial)
- TBC1D1 (TBC1 domain family member 1)
- TRIM35 (tripartite motif containing 35)
- CDCA3 (cell division cycle associated 3)
- PADI2 (peptidyl arginine deiminase 2)
- NAT14 (N-acetyltransferase 14 (putative))
- TRAK1 (trafficking kinesin protein 1)
- TIMM44 (translocase of inner mitochondrial membrane 44)
- ELF3 (E74 like ETS transcription factor 3)
- FBXL16 (F-box and leucine rich repeat protein 16)
- MGAT4B (alpha-1,3-mannosyl-glycoprotein 4-beta-N-acetylglucosaminyltransferase B)
- PPP2R5A (protein phosphatase 2 regulatory subunit B'alpha)
- SPTLC2 (serine palmitoyltransferase long chain base subunit 2)
